Organism: Homo sapiens
Source: Enrichr library LINCS L1000 Chem Pert
Set type: genes differentially expressed after treatment with a drug or compound
Resource: https://clue.io/

Up-regulated or higher (41):
RIMS2 OXA1L CENPA HNRNPH2 PLXDC1 DAXX ATRAID FOXJ3 SLC3A2 ARHGAP33 COL5A1 SLC29A1 PLP1 NRG1 CLDN9 ASB1 CACNA1I SRC CDC14A CD47 OXCT1 RFPL2 EI24 TFDP1 CHIC2
ZNF586 NOSIP SSTR3 PLSCR2 SOD2 SPINK2 PPP1R14B SLC22A1 PSME2 EIF4G1 GPATCH3 BTN3A1 PLXNA1 PLS1 CAPRIN1 STAT5B

Down-regulated or lower (16):
- SMNDC1 (survival motor neuron domain containing 1)
- REEP5 (receptor accessory protein 5)
- CARHSP1 (calcium regulated heat stable protein 1)
- FASTKD2 (FASTK mitochondrial RNA regulator 2)
- NR0B2 (nuclear receptor subfamily 0 group B member 2)
- DCAF6 (DDB1 and CUL4 associated factor 6)
- ITGA2B (integrin subunit alpha 2b)
- TACC2 (transforming acidic coiled-coil containing protein 2)
- GAP43 (growth associated protein 43)
- NAV2 (neuron navigator 2)
- NPHP4 (nephrocystin 4)
- NR0B1 (nuclear receptor subfamily 0 group B member 1)
- FAM234B (family with sequence similarity 234 member B)
- GABBR2 (gamma-aminobutyric acid type B receptor subunit 2)
- CAT (catalase)
- AMACR (alpha-methylacyl-CoA racemase)

Gene set: CPC014 VCAP 24H-s1485-10.0
